# CPC019 PC3 24H-BRD-K35424586-10.0

Organism: Homo sapiens
Source: Enrichr library LINCS L1000 Chem Pert
Set type: genes differentially expressed after treatment with a drug or compound
Resource: https://clue.io/

Up-regulated or higher (55):
- ADAR (adenosine deaminase RNA specific)
- AHCYL2 (adenosylhomocysteinase like 2)
- AKAP10 (A-kinase anchoring protein 10)
- AP3S2 (adaptor related protein complex 3 subunit sigma 2)
- APOE (apolipoprotein E)
- ARHGAP19 (Rho GTPase activating protein 19)
- ARHGAP22 (Rho GTPase activating protein 22)
- ARHGAP33 (Rho GTPase activating protein 33)
- ATF1 (activating transcription factor 1)
- ATP13A1 (ATPase 13A1)
- ATP1A1 (ATPase Na+/K+ transporting subunit alpha 1)
- ATP2B1 (ATPase plasma membrane Ca2+ transporting 1)
- ATP6V0A2 (ATPase H+ transporting V0 subunit a2)
- ATXN10 (ataxin 10)
- BBIP1 (BBSome interacting protein 1)
- CACNA1I (calcium voltage-gated channel subunit alpha1 I)
- CAPN10 (calpain 10)
- CAPN9 (calpain 9)
- CCDC106 (coiled-coil domain containing 106)
- CD6 (CD6 molecule)
- CLDN7 (claudin 7)
- CORO1A (coronin 1A)
- CREBBP (CREB binding lysine acetyltransferase)
- DLEC1 (DLEC1 cilia and flagella associated protein)
- DPT (dermatopontin)
- EDEM3 (ER degradation enhancing alpha-mannosidase like protein 3)
- EI24 (EI24 autophagy associated transmembrane protein)
- EIF1AX (eukaryotic translation initiation factor 1A X-linked)
- ESR1 (estrogen receptor 1)
- FERMT2 (FERM domain containing kindlin 2)
- GFAP (glial fibrillary acidic protein)
- GOLGA1 (golgin A1)
- GTF2E2 (general transcription factor IIE subunit 2)
- GYPA (glycophorin A (MNS blood group))
- HBB (hemoglobin subunit beta)
- HNRNPH3 (heterogeneous nuclear ribonucleoprotein H3)
- IQGAP1 (IQ motif containing GTPase activating protein 1)
- KIRREL1 (kirre like nephrin family adhesion molecule 1)
- KIT (KIT proto-oncogene, receptor tyrosine kinase)
- MAP2K2 (mitogen-activated protein kinase kinase 2)
- MEIS3P1 (Meis homeobox 3 pseudogene 1)
- MTMR7 (myotubularin related protein 7)
- NBR1 (NBR1 autophagy cargo receptor)
- NCR3 (natural cytotoxicity triggering receptor 3)
- NOS3 (nitric oxide synthase 3)
- NPAS1 (neuronal PAS domain protein 1)
- NPAS2 (neuronal PAS domain protein 2)
- NRP1 (neuropilin 1)
- PKP3 (plakophilin 3)
- POGLUT2 (protein O-glucosyltransferase 2)
- PPP2R5D (protein phosphatase 2 regulatory subunit B'delta)
- RTN3 (reticulon 3)
- SIRT3 (sirtuin 3)
- ZC3H7B (zinc finger CCCH-type containing 7B)
- ZNF586 (zinc finger protein 586)

Down-regulated or lower (29):
- ABHD6 (abhydrolase domain containing 6, acylglycerol lipase)
- ALMS1 (ALMS1 centrosome and basal body associated protein)
- ATP2A3 (ATPase sarcoplasmic/endoplasmic reticulum Ca2+ transporting 3)
- ATP8B4 (ATPase phospholipid transporting 8B4 (putative))
- BCL2L1 (BCL2 like 1)
- C2CD2 (C2 calcium dependent domain containing 2)
- CD86 (CD86 molecule)
- CHD9 (chromodomain helicase DNA binding protein 9)
- CNOT4 (CCR4-NOT transcription complex subunit 4)
- COA1 (cytochrome c oxidase assembly factor 1)
- CTTN (cortactin)
- DAXX (death domain associated protein)
- DOK4 (docking protein 4)
- EED (embryonic ectoderm development)
- FBN1 (fibrillin 1)
- FCMR (Fc mu receptor)
- GABRG2 (gamma-aminobutyric acid type A receptor subunit gamma2)
- GUCY1A2 (guanylate cyclase 1 soluble subunit alpha 2)
- JADE2 (jade family PHD finger 2)
- RBM15B (RNA binding motif protein 15B)
- SH3BP5 (SH3 domain binding protein 5)
- SMC4 (structural maintenance of chromosomes 4)
- TIMM17B (translocase of inner mitochondrial membrane 17B)
- TMEM242 (transmembrane protein 242)
- TPM1 (tropomyosin 1)
- TSPAN4 (tetraspanin 4)
- UBE3B (ubiquitin protein ligase E3B)
- ZC2HC1C (zinc finger C2HC-type containing 1C)
- ZMYM2 (zinc finger MYM-type containing 2)
